# Goserelin (acetate)_NCI-H661

Organism: Homo sapiens
Source: Harmonizome dataset Tahoe Therapeutics Tahoe 100M Perturbation Atlas
Set type: drug perturbation
Association: gene-drug perturbation associations by differential expression of gene following drug perturbation
Measurement: gene expression by RNA-seq

Goserelin (acetate) perturbation in NCI-H661 cell line (Tahoe Therapeutics)

Increased expression (100):
- PCLO (piccolo presynaptic cytomatrix protein)
- DST (dystonin)
- HSP90AB1 (heat shock protein 90 alpha family class B member 1)
- UACA (uveal autoantigen with coiled-coil domains and ankyrin repeats)
- SEMA3C (semaphorin 3C)
- COL3A1 (collagen type III alpha 1 chain)
- APLP2 (amyloid beta precursor like protein 2)
- ZFAND3 (zinc finger AN1-type containing 3)
- HNRNPA2B1 (heterogeneous nuclear ribonucleoprotein A2/B1)
- GLS2 (glutaminase 2)
- NR2F1 (nuclear receptor subfamily 2 group F member 1)
- PRKDC (protein kinase, DNA-activated, catalytic subunit)
- NPM1 (nucleophosmin 1)
- STAT1 (signal transducer and activator of transcription 1)
- RALGAPA1 (Ral GTPase activating protein catalytic subunit alpha 1)
- XPO1 (exportin 1)
- KMT2C (lysine methyltransferase 2C)
- MYH9 (myosin heavy chain 9)
- HNRNPC (heterogeneous nuclear ribonucleoprotein C)
- RPS2 (ribosomal protein S2)
- SERINC1 (serine incorporator 1)
- PRRC2C (proline rich coiled-coil 2C)
- PPP3CA (protein phosphatase 3 catalytic subunit alpha)
- ZNF608 (zinc finger protein 608)
- MNAT1 (MNAT1 component of CDK activating kinase)
- RPS3 (ribosomal protein S3)
- PHF3 (PHD finger protein 3)
- RB1CC1 (RB1 inducible coiled-coil 1)
- PARD3 (par-3 family cell polarity regulator)
- PUM2 (pumilio RNA binding family member 2)
- ARB2A (ARB2 cotranscriptional regulator A)
- TMF1 (TATA element modulatory factor 1)
- H1-4 (H1.4 linker histone, cluster member)
- MBD5 (methyl-CpG binding domain protein 5)
- DNAJC5 (DnaJ heat shock protein family (Hsp40) member C5)
- TMED9 (transmembrane p24 trafficking protein 9)
- EIF3A (eukaryotic translation initiation factor 3 subunit A)
- ZSWIM6 (zinc finger SWIM-type containing 6)
- CSRNP3 (cysteine and serine rich nuclear protein 3)
- CCNL1 (cyclin L1)
- RBM25 (RNA binding motif protein 25)
- SAMD4A (sterile alpha motif domain containing 4A)
- TPR (translocated promoter region, nuclear basket protein)
- LAMP2 (lysosome associated membrane protein 2)
- KDM6A (lysine demethylase 6A)
- NCKAP1 (NCK associated protein 1)
- PRPF40A (pre-mRNA processing factor 40A)
- REST (RE1 silencing transcription factor)
- MYL6 (myosin light chain 6)
- PARD3B (par-3 family cell polarity regulator beta)
- CKAP5 (cytoskeleton associated protein 5)
- POLR2B (RNA polymerase II subunit B)
- GARS1 (glycyl-tRNA synthetase 1)
- AKAP12 (A-kinase anchoring protein 12)
- BAZ1A (bromodomain adjacent to zinc finger domain 1A)
- BRD2 (bromodomain containing 2)
- BLTP1 (bridge-like lipid transfer protein family member 1)
- CTPS1 (CTP synthase 1)
- AKAP9 (A-kinase anchoring protein 9)
- SPTBN1 (spectrin beta, non-erythrocytic 1)
- ANKRD33B (ankyrin repeat domain 33B)
- HUWE1 (HECT, UBA and WWE domain containing E3 ubiquitin protein ligase 1)
- NFIB (nuclear factor I B)
- HIVEP2 (HIVEP zinc finger 2)
- HSPA9 (heat shock protein family A (Hsp70) member 9)
- ARRDC3 (arrestin domain containing 3)
- GPC4 (glypican 4)
- PPFIBP1 (PPFIB scaffold protein 1)
- FGFR1OP2 (FGFR1 oncogene partner 2)
- ZFAND6 (zinc finger AN1-type containing 6)
- IWS1 (interacts with SUPT6H, CTD assembly factor 1)
- CCNG2 (cyclin G2)
- RSL1D1 (ribosomal L1 domain containing 1)
- TPM3 (tropomyosin 3)
- NCOA1 (nuclear receptor coactivator 1)
- METAP2 (methionyl aminopeptidase 2)
- RPS12 (ribosomal protein S12)
- ABI2 (abl interactor 2)
- EIF4A2 (eukaryotic translation initiation factor 4A2)
- EEF1G (eukaryotic translation elongation factor 1 gamma)
- ZEB2 (zinc finger E-box binding homeobox 2)
- OGA (O-GlcNAcase)
- CFL2 (cofilin 2)
- ARID1A (AT-rich interaction domain 1A)
- USP53 (ubiquitin specific peptidase 53)
- NR3C1 (nuclear receptor subfamily 3 group C member 1)
- ANK2 (ankyrin 2)
- CHD8 (chromodomain helicase DNA binding protein 8)
- FIGN (fidgetin, microtubule severing factor)
- UTRN (utrophin)
- NKTR (natural killer cell triggering receptor)
- PSME4 (proteasome activator subunit 4)
- UBR5 (ubiquitin protein ligase E3 component n-recognin 5)
- SRP54 (signal recognition particle 54)
- RAPH1 (Ras association (RalGDS/AF-6) and pleckstrin homology domains 1)
- RANBP9 (RAN binding protein 9)
- CRISPLD1 (cysteine rich secretory protein LCCL domain containing 1)
- SOS1 (SOS Ras/Rac guanine nucleotide exchange factor 1)
- USP25 (ubiquitin specific peptidase 25)
- TLK1 (tousled like kinase 1)

Decreased expression (100):
IMMP2L, VIM, CTNNA3, CDH10, PCDH9, PGAP1, GAPDH, GPC3, PDIA3, HSP90B1, RPS16, PPP1R12A, BACH2, ADGRL2, ZC3HAV1, GNAS, COL11A1, NRG1, WSB1, MRPS6, CDH6, ERO1A, SLC44A5, P4HA1, HSPA5,
PABPC1, COL1A2, SIPA1L3, ACTG1, SOX2, NEBL, LRRC4C, TMTC2, TNRC6B, ADGRV1, BMPR1A, RPLP1, SFRP4, TMSB10, ROBO1, ENO1, PTGES3, TPT1, HMGB1, MARCKS, GALNTL6, ARF1, DYNC2H1, ANXA2, NTM,
VGLL3, TRIO, EMP1, LRRN3, PTPN12, RAD51B, FNDC3B, PGK1, ERBB4, SREBF2, MYADM, NCAM2, MKLN1, RPS24, RPL35A, SIK2, CXADR, LDHA, HMCN1, TUBA1B, HS3ST5, S100A10, AKAP10, MAP1LC3B, NIPBL,
KPNB1, GNPDA1, RFPL4B, FBXO11, QKI, DNAJC1, ESYT2, RPS25, FTL, PAFAH1B1, STRN3, PKM, SETD5, RAB6A, ZNF292, UBE2K, AKAP13, THOC2, HECTD1, TUT4, LOC102724023, HDAC2, HMGA1, DENND5A, RAB7A
